Organism: Homo sapiens
Source: Harmonizome dataset Carcinogenome Chemical Perturbation Carcinogenicity Signatures
Set type: small molecule perturbation
Association: gene-small molecule perturbation associations by differential expression of gene following small molecule perturbation
Measurement: gene expression by L1000 assay

Increased expression (512):
SNAP25 WIF1 KIT ABHD4 KLHL21 CXCL2 NANOS3 GSTM2 EGF NEFM VSNL1 SYN1 NEFL SYT2 ANO10 NSG2 MELTF SLC1A4 MED24 BARX2 HLA-DRA PSTPIP1 SRC PARP3 CNPY3
RGS7 ZNF571 HCLS1 PTGS2 EZH2 FAR2 MOK PADI1 LAIR2 GABRA1 ITGAL COQ8A ATP6V1G2 REEP2 NPLOC4 GET1 RPL39L SLC12A5 DOK2 SATB1 CMTR1 SARS2 TRPM2 APBA1 SNAP91
SLC47A1 LAG3 EOGT FGGY KPTN CTNNA2 EPHB3 GRIA2 CIB2 KCNQ3 CACNB2 SDHAF1 ATP1A3 FBXW7 SLC16A7 GSTA4 ATP8B2 CBLN1 DLL3 SLC17A7 TCEAL1 XYLT1 CPED1 SNCB HAPSTR1
ELOVL2 CARTPT ANGPT1 CDH18 DGKG CKB CADPS2 CLCNKA E2F6 ZNF518A ATF5 NRCAM LILRA6 IL26 ADGRL3 SYT1 MAP3K19 CCDC85B LOC124907090 OPCML HBB STMN2 AMPH ANK1 ZC4H2
TUBB4A PPP1R12B SAE1 ATL2 PRKAB2 CT55 KCNE4 CLDN8 ZNF428 CALCA IL13 SDHAF3 BAG4 DUSP2 RGN ASH1L PRELID3A GRHL2 FBXO40 ID2 SLC18A1 GCLM CAPN6 TENM1 SV2B
RBFOX1 MCOLN1 AMDHD2 RUNDC3A HSPB6 CD74 ZNF280A CCL1 ACTL6B CD34 PI15 BIN2 DRC9 PSORS1C2 HLA-DRB1 KCNMB1 LGSN PYCR1 ZNF589 SSBP3 KCNJ6 PHKA1 DNAJC11 RAB3IL1 ARHGAP24
GCLC CNTFR KCTD14 PCNT PRPF31 PLA2G15 SSUH2 ENPP2 CLIP3 ASPSCR1 APLNR FAF1 RNPEPL1 GABRG2 ARB2A CA14 CALB1 SPTBN4 TMEM168 COL1A2 ATP8B4 RPH3A MYBPC1 TBXT SLC35A1
CRYAB MLLT11 GRM4 PLCB1 NECTIN4 GCNT1 NDRG4 LOC124907012 IRF6 ICAM1 MXD3 DECR2 FES MTSS2 DENND1C TAGLN3 ALDH3A2 PTPN20 COX6A2 LRCH1 CTF1 SOCS1 CCHCR1 ACSS3 CCDC81
CD8A PIK3C2G KCNAB3 EGLN1 MAP4K1 CCDC91 CAMKMT ODAM GUF1 NXT2 RALYL SSX2 GFI1 PLXND1 NT5DC2 PLA2G2D MSX1 RNF31 F2R CD248 NPPA FAM184A NECAB3 APOBEC3C MNS1
CACNB4 DIABLO CLCNKB IL2RB UNC13D BPIFA1 CASC3 BCKDHA IFNA13 CASR GLRA2 INA SPATS2 EFNA3 TCN2 ELF2 KLHL11 PCBP4 ZNF223 KLHDC3 BPNT1 ACYP2 MYT1L SLC8A2 GYG1
PKIG SCN1B SNX16 GSTM5 CRTAM HSPB7 GABBR2 GZMH SCG3 TPSG1 CKMT2 KCNC3 YJU2B SGCG MIIP CLCN5 ADGRE1 MUC7 VASP ARRB1 EEF2 SOCS6 NR1D1 FAM120C HSF2
AQP4 ZFP37 ADAMTS5 PHKG1 PCDHB3 OR52A1 CLEC1A PLEKHG5 CXCL3 REV3L NXPH3 CRYM CLDN15 PTPN6 SMARCD2 PIGZ APOD MGAT4A PFKFB4 NR0B1 GSK3A PSMD3 ZIC1 TRAP1 SIRPG
KIR3DL2 SASH1 CDH2 PROX1 ZNF8 MYOM2 CPPED1 TNFRSF1B KEAP1 PGC TSPOAP1 PPP2R5D ACTG2 SASH3 FABP3 HOXA2 CD8B TLX1 RHBG RAB27A SLC39A7 KCNG2 MECR PRPSAP1 ERCC2
WWOX CNGA3 VWA8 PSMB9 SETBP1 ZNF614 ZNF10 ZNF280B TMEM242 SOCS3 KIF5A HOXC5 CAMK2B ITPKC ZMYM5 SEZ6L CDKN2A SLC27A2 FAT1 PRDM13 GALK1 ZNF768 SSX5 OR7A5 CYP11A1
FBXO22 PPP5C AQP2 SLC6A11 HDAC11 HOXC8 MAGEA10 ARHGEF9 NHLRC1 SCGN MYOZ1 CHGB NUCB2 GYPC CTNNA3 CADM4 ARID3A CLASRP PLP1 PPFIA3 PPP4R3B RENBP ASIC1 TGM5 PAQR6
PIP5K1B TAC1 RRAGB TBX21 FGF9 PNMA2 NUDT19 CDK19 PCSK1 ITGA9 VPS45 MAGEA2B CYP2A6 S100B PLAC1 LIN7B OR12D2 PCDHGA5 ALDH3A1 SORBS1 ZNF266 DTNA NIPSNAP1 CABYR PHLPP1
PDE4D DIXDC1 BCL2L10 MTA2 ZNF219 KCNA2 UBE2M CACNG2 GNG4 CYP2W1 A4GALT STATH NLRP2 IFT52 PIGR SRR SSX4B DENND4B PAX6 CD226 TRAPPC11 THAP3 MANEA NREP GABRD
RFX7 ZNF205 CAPNS1 DMD NECTIN2 HSPA2 RNF122 WNT8B GPT UBE2L6 CNTLN PTPN7 ZNF263 CORO1A KCNC1 P2RY1 POLR3F KCNMA1 MPZ PRUNE2 SSX3 LTN1 AMBN GSTM4 STXBP5L
CLSTN3 TCHH TBC1D17 GRAMD4 ZNF236 DRD5 SLC25A4 ZNF133 ST18 PRH1 HNRNPUL2 CDADC1 ANKRD44 KRT9 CTNNBIP1 CD3D MAP1B APLP1 FNDC4 MRAS RFXAP PFKFB1 STIM1 LCN1 CD33
GABRA6 RRH MAP3K8 ZNF761 DPP6 BCL2L14 ASCL1 HOPX PRR14L KCNJ10 SV2A ZNF419 PPP1R9B MTMR14 IDH2 KCNAB2 CEACAM4 TMEM151B NKG7 CRIPT VPS11 TPH1 EN2 TNFRSF8 CGREF1
AP5S1 STK11 ZKSCAN8 AKT1 KCTD11 RAB4B CASS4 GPR52 CEP76 XPA GPR22 BCL2

Decreased expression (160):
DSG2, SGK1, HAT1, SLC35F2, MT2A, MRPS16, DHRS7, YME1L1, CAB39, ATP6V0B, CCNB2, STXBP2, MRPS2, MSN, NUP93, ANXA3, FCHO1, SARAF, KRT14, HMG20B, BID, ELAC2, CD58, WASHC4, CCT5,
MSMO1, CREB3L4, DYNC1I2, SGCE, CIB1, TMEM208, HSPA1A, SLC25A32, SURF2, TOMM34, MMD, MTERF3, UCHL3, RPA3, LSM8, VPS26A, EXOSC4, UBR7, RNF111, ARHGEF18, ZWILCH, MRPS31, COPS7A, TM9SF2, SAR1A,
CNIH4, ABCC4, ATP6V1C1, CIAPIN1, CANX, DNAJA3, CDPF1, SHTN1, TOM1L1, MGAT4B, EPHA2, WDR3, MISP, MRPS17, PRKX, MCTS1, RIGI, MT1X, PPP1R26, KIF2C, CTSK, CAMLG, ADGRG6, VAMP8, PTPN13,
CCT6A, UFM1, FOXF2, ATP5IF1, TIPARP, TGDS, UTP6, DCAF10, TRMT112, TBPL1, DOCK1, ANKRD10, ZHX2, POLG2, ZC2HC1A, IL7R, HSD17B1, PLEKHF2, ISOC1, AUP1, RARS1, SAP30L, ULBP2, RGS2, MTRR,
SCUBE2, UBE2V2, GALT, PWWP3A, CERS2, COL10A1, FAIM, ARHGAP29, ADAR, SPINT1, EXOSC10, DDX41, GOLT1B, TIMM10, OSBPL11, SSB, PPRC1, ZFAND1, PDZD8, SAMD9, PRPF3, PON2, TSTD1, MUS81, MID1IP1,
MAGI1, FTSJ3, ATP6V1G1, ZNF354A, SDCBP, PMP22, NME7, PTPN14, NUDC, PDGFC, CD81, LYPD1, INSIG2, TPD52-MRPS28, COA4, BIRC3, CCP110, PRPF40A, GREM1, PTK2, PCID2, KHDC4, TKT, RBM34, VCPKMT,
VPS28, ANXA1, UPP1, OSBPL8, SNRPD3, DYRK3, TXLNA, BBIP1, WAPL, WARS2

Gene set: CRCGN017_MCF10A.WT.HP_24H:K18
2-aminoanthracene 11.26 um perturbation at 24 h in MCF10A.WT.HP (Carcinogenome)
